CPC006 A549 24H-vx-680-10.0
Homo sapiens, Enrichr library LINCS L1000 Chem Pert

Set type: genes differentially expressed after treatment with a drug or compound
Resource: https://clue.io/

Up-regulated or higher (65):
ABCB6, ABHD5, ACAA2, ACSL1, ADCY2, AKAP13, AKT3, AMZ2, APOE, ARHGAP28, ASGR2, ASMT, ATRAID, ATXN10, BATF, BICD1, BTF3P11, C6orf62, CA12, CACNA1C, CARHSP1, CASKIN2, CASP6, CBFA2T2, CCNF,
CD40, CD81, CEP83, CFLAR, CHRDL1, CLCN7, CLN3, CRY2, DLGAP4, DSG2, EP400, EPRS1, FDFT1, GHR, GMNN, H2AX, HCCS, IGHA1, IL6ST, IREB2, LMO4, MOG, MSH6, NAXD, NOTCH1,
NPAS2, NR3C1, P2RY13, PSMB10, PTK2B, RAC2, RASGRF1, SLC27A3, STK10, TATDN2, TMEM258, TPI1, UBR7, WSB1, XPNPEP2

Down-regulated or lower (45):
ABCG1, ACTB, ADCY1, AGRN, AMBRA1, AMD1, APAF1, ATP2B2, CDC16, CES3, CHERP, COA1, COLGALT2, CTDP1, CTDSP1, CTSL, CYP2D6, DEGS1, DUSP3, EED, EPHA4, FBLN1, FMO2, FOLH1, GABRG2,
GATA3, GNL2, GORASP2, GPX7, KRT10, LAGE3, LDAH, LSR, MYL9, PAFAH1B3, PEX11A, PHC1, PKLR, PLEKHH3, PTPRC, STAT5B, TALDO1, TIMM17B, TMEM109, UBE2A
